# CPC015 A549 24H-doxorubicin hydrochloride-10.0

Organism: Homo sapiens
Source: Enrichr library LINCS L1000 Chem Pert
Set type: genes differentially expressed after treatment with a drug or compound
Resource: https://clue.io/

Up-regulated or higher (134):
ABLIM1 ACKR4 ADIPOR2 ALDH1L1 ALDOC ANK1 AOX1 AP2B1 APOE ARG2 ARHGAP19 ARHGAP22 ARMC6 ATF7IP ATP2B2 ATP6V1C1 ATXN2L BAP1 BCL2L13 BET1 BICD2 BMP3 BTBD1 C6orf62 CA3
CALCRL CALU CAMK2G CARD8 CASC3 CCNA1 CCNB1 CD3G CD4 CDC40 CDH8 CEP164 CEP83 CLASP2 CLCN4 CLDND1 CLEC10A CNOT1 CNPPD1 CPN2 DCAF11 DCAF7 DDB2 DDIT4 DGCR6L
DHRS9 DOCK6 DXO DYRK2 EDEM3 EIF3B ELP4 ENTPD4 EPRS1 ESR1 FAM120A FAM149B1 FAM182B FBXO24 FDFT1 FGF8 FOXC2 FRS2 GAA GDF10 GGCX GNAT1 GNL3L GOLGA1 GRIN2D
GRM1 GULP1 H2AX HADHA HEXA HEXB HLA-DRA HLA-F-AS1 HMGXB4 HRC HRH3 HSPA13 HTR5A ICAM3 IL13RA1 INPP5D INSL4 ITGA4 ITGAE ITPR2 KBTBD2 KCNK7 KHSRP KLK8 LIG3
LMO4 MTERF3 NFKBIA NOL3 NOP14-AS1 NOX4 NPM1 NR1H2 NRF1 NRG1 NUDT2 NUP214 NVL OLFML2B P4HTM PAK6 PCNX4 PKP3 PPP1R17 PPP2R3C PTPN12 QKI RAC2 RPS6KA1 RRP1B
SH3BP5 SLC35B1 SND1-IT1 STAC STAT3 STIMATE TAF1D TCP10L3 ZSCAN32

Down-regulated or lower (146):
AARSD1, AASDHPPT, ABCC6, ACRV1, ADAM5, ADCY1, ADRB2, AFF1, ALPG, ALX3, AMIGO2, AQP1, ARID1A, ARID5A, ASAP3, ASCL1, ASPH, ASTN1, ATG13, ATP6V1D, AURKA, B3GALT1, BATF, BNC1, BNC2,
BTBD7, BTNL2, C14orf93, CALML4, CALR, CAPN1, CAPNS1, CAPRIN1, CASKIN2, CCL18, CCL19, CCNC, CD86, CD8B, CDC14A, CDC23, CDHR1, CDV3, CEBPZ, CEND1, CENPA, CENPE, CEP85, CHD8, CHL1,
CHML, CHPF2, CLEC16A, CLN3, CLOCK, CLTCL1, CNOT8, COBLL1, COL11A1, COL11A2, COMT, CPNE6, CRB1, CRYBB1, CSNK1G1, DAAM2, DAXX, DEGS1, DENR, DNAJB4, DSG2, EHMT1, EIF4EBP1, EMX1, EPB41L1,
EPS8L2, ESR1, FAM50A, FGA, FGFR2, GABRB1, GABRG2, GABRR2, GAD1, GAD2, GAPDH, GBE1, GFI1B, GRB14, GTPBP4, HAX1, HDGFL3, HGD, IER3IP1, IFI44L, IFT81, IKBKB, IKBKE, IL4R, IPO9,
IREB2, IRF1, IRF5, JAK2, JMJD6, KCNQ2, KIFBP, KNL1, LAGE3, LSR, MTNAP1, NAXD, NELFB, NGRN, NPRL2, NR2E3, NRIP2, NRIP3, PIK3R3, PLEKHH3, PLXNA1, PMAIP1, POU3F2, PPP1R14B, PRKACA,
PSG6, PTPN21, RAB27A, RPL18, RRP8, SKIC2, SMNDC1, SMYD3, SSTR3, STAT5B, SYNRG, TANC2, TIMM17B, TMEM230, WDTC1, XK, ZDHHC6, ZNF783, ZNF862, ZNHIT2, ZNHIT6
